# NSC-663284

Organism: Homo sapiens
Source: Enrichr library LINCS L1000 Chem Pert Consensus Sigs
Set type: genes differentially expressed after treatment with a drug or compound
Resource: https://maayanlab.cloud/sigcom-lincs/#/Download

Up-regulated or higher (243):
ADAMTS1, ADGRF5, ADM, ADRM1, AHNAK2, AHSA1, AKAP8, AKR1B1, AMOTL2, ANGPTL4, ARC, ARG2, ARHGEF2, ATF3, ATF4, ATG101, BAG3, BCL2L1, BEX1, BHLHE41, BMP2, BTG2, C5AR1, CA2, CAST,
CAVIN1, CCDC86, CCL4, CCN1, CCNL1, CD38, CD44, CD55, CD74, CDKN1A, CHAC1, CHORDC1, CITED2, CLIC1, COXFA4L2, CRCT1, CREB5, CRISP3, CSRP2, CTH, CTSE, CXCL1, CXCL14, CXCL2, CXCL8,
CYP1B1, DDAH1, DDIT3, DDIT4, DDX21, DKC1, DLC1, DLX2, DNAJB1, DNAJB2, DNAJB4, DNAJC2, DUSP1, DUSP5, DUSP6, ECM1, EGR1, EGR2, EGR3, ELF4, ELOVL4, EMP1, ENPEP, EPB41L3, EPHA2,
EPHX1, ETS2, FCGR2B, FHL2, FOS, FOSB, FOSL1, FOSL2, GADD45A, GADD45B, GAREM1, GDF15, GEM, GJA1, GLA, GNG11, GPRC5A, GREM1, HBB, HBEGF, HDAC9, HERPUD1, HGS, HLA-DQA1, HMGA1,
HMGCS1, HMOX1, HSPA1A, HSPA5, HSPA6, HSPB8, HSPH1, IDO1, IER2, IER3, IER5, IFRD1, IGLL1, IL11, IL18, IL6, INPP1, IRF1, ISL1, ITGA3, ITGAM, JMJD6, JUN, JUNB, JUND,
KCNJ2, KLF10, KLF2, KLF4, KLF5, KLF6, KLK10, KRT13, KRT14, KRT6A, LARP6, LIF, LMNA, MAFF, MAFG, MCL1, MMP1, MMP10, MMP3, MRPS2, MSMB, MTHFD2, NDRG1, NFKBIA, NKX3-1,
NOLC1, NR4A1, NR4A2, NUP58, ODC1, OGN, OLFML2A, OSER1, P3H2, PCDH17, PCOLCE2, PDGFA, PFKFB3, PHLDA1, PHLDA2, PIR, PLAUR, PLK2, PLOD2, PMAIP1, PMP22, PNP, POPDC3, PPDPF, PPIF,
PPP1R15A, PPRC1, PROCR, PTGER4, PTGS2, PTHLH, RGCC, RGS1, RGS2, RND3, RNF167, RRAD, S100A12, S100A2, SAMD4A, SAT1, SDC4, SELE, SERPINB1, SERPINB2, SFN, SGK1, SHOX2, SIK1, SLC2A3,
SLC39A14, SLC75A1, SLC7A1, SLCO4A1, SLCO4C1, SLIT2, SNAPC1, SPART, SPRY2, SQSTM1, STC1, STC2, STX1A, TCEAL9, TGFA, TGFBI, THBD, THBS1, TIPARP, TKT, TLR4, TM4SF1, TNFAIP3, TNFRSF12A, TPBG,
TRIB1, TRIP6, TUBB2A, TUFT1, TXN, TXNRD1, UCHL1, UGDH, UPP1, UTP14A, VEGFA, VLDLR, WBP2, XBP1, YRDC, ZFP36, ZNF274, ZNF593

Down-regulated or lower (245):
QPRT, MST1, PRUNE1, B4GAT1, MX2, FBXO3, RAB4A, ATXN1, TCF4, CEBPA, MBNL2, OXSM, AGT, UCP2, NTS, PPP2R5C, ISG15, SERPINF1, ECI2, SLC1A1, CORO1A, SKP2, SLC39A6, USO1, NUSAP1,
TNRC6B, SLC26A2, ACTA2, MRTFB, RHOBTB3, SERPINA3, RIPOR2, TBC1D16, CPS1, GGPS1, NEK7, MAP3K4, MAGED1, EPB41L4B, HLTF, TAF9B, AHSG, HOXC6, ARPC5, GOLGA8A, EIF5, CASK, TOP2B, ST3GAL5, IFI44L,
PTBP3, PJA2, CD99, PDCD4, COG2, C2CD5, TMEM168, RCN2, TMEM14A, GAS1, ITIH2, TOP2A, UGT2B15, NEK2, SORL1, DLK1, COL3A1, SCNN1A, MYH10, PROM1, ATAD2, ASPM, TP53BP1, NYNRIN, REV3L,
TMEM135, FBLN5, DHRS1, COL1A2, PLSCR4, TARP, CYFIP2, PLEKHB1, MRPS14, TSPYL4, TMT1A, KIF20A, CDKN3, ITGA6, FAXDC2, LOXL1, IFITM1, ATP5F1C, PIK3R4, NPTN, PEG10, RBP1, TTR, BCHE, TRAPPC3,
CPD, RAMP1, CBR4, OSGEPL1, FOCAD, IL1R1, PPP3CA, MAP2K6, EXOC5, RNF14, UFL1, GSTA4, MYO5C, MXRA5, PSME1, APOC3, POSTN, DCK, AKAP7, CCR7, TACC3, PHTF2, GPC3, HPF1, BUB1,
CAAP1, SELENOP, ALB, HERC1, MAN2A1, LRBA, HOXA10, LIPA, KIF1B, CDC25B, NT5DC2, SC5D, SLC2A10, TCFL5, RALGAPA1, ERBB2, TBC1D2B, TMX4, ADAM10, MAN1A2, EML4, IQGAP2, PANK3, ALCAM, ARHGAP12,
RNASET2, KLHL9, PTTG1, DAPK1, APOH, SLC35E2B, IFIT1, ERGIC2, AFP, PDGFC, PCMTD2, NCOA1, CAPN7, VPS13C, TF, GBP2, DCPH1, ABAT, CEP68, MYCBP2, ADD3, ZNF248, ASF1A, ST6GAL1, HOXA5,
TFPI, SEC23A, DHRS2, IARS2, CENPF, PIP4K2B, FKBP5, THYN1, GATM, IDH2, BCL11B, PURA, MX1, GRAMD1C, DMXL2, FGB, ANXA6, HNMT, DEPDC1, FBN1, PEG3, PLCB1, SCAMP1, SMARCA5, MGP,
NR2F2, OSBPL8, HMGCS2, NIPSNAP2, JADE2, PON2, SERPINA5, NIPSNAP1, SRP54, HMMR, ZBED5, SCP2, SRSF1, SPTSSA, DLGAP5, TRIM14, DNAJC12, APOA1, TBL1X, ERBB3, FGA, SEPHS1, LBR, SCARB2, MAOB,
ATP6V0E2, CCNA2, PLK1, LBP, PIK3R1, ABCC5, CDC20, SPON1, CDK1, PUM2, UGT2B28, ACTG2, ANKRA2, NFATC3, PRKCB, IFI44, SYNRG, WASHC4, UBL3, ASRGL1
